GPR107 knockdown 96h A375
Homo sapiens, Enrichr library L1000 Kinase and GPCR Perturbations

Set type: genes differentially expressed after knockdown, knockout, mutation or overexpression of the named gene
Resource: https://clue.io/

Up-regulated or higher (300):
A4GNT, AASS, ABCC9, ACOX3, ACR, ACSL6, ACTA2, AFF2, AGTR2, ALOX12P2, ANKRD1, ANKRD2, APC, APOL3, ARF3, ATG9A, ATP1A2, ATP1B4, B3GNT4, BAZ2A, BMAL2, BRD7P3, BTBD18, BTBD7, BTRC,
C14ORF56, C22orf46P, C2CD2, C9ORF38, CA14, CALCR, CARD14, CASQ2, CBFA2T2, CCK, CD27, CD4, CD44, CDK2AP2, CHD5, CHPF, CHRNB4, CKMT2, CMKLR2, CNKSR1, CNNM2, COQ6, COQ8A, CRHR1, CRHR2,
CSN1S1, CTAGE1, CTBS, CYP11B2, DAGLA, DAP, DCTN1, DDX42, DECR1, DENND5B, DENND6B, DIAPH3, DIP2C, DLG5, DNAAF2, ECEL1, ECSIT, EFNA2, EGFR, EIF3M, ELAVL4, EMID1, ERGIC3, F10, FBXW10B,
FBXW7, FDX1, FOXP3, FSTL4, FZD6, GABRG3, GABRP, GAGE1, GARNL3, GARS1, GATA3, GDNF, GNG7, GPR137, GPX3, GPX5, GRM2, GRM8, GSTA4, GTPBP1, H2AX, H3-4, H3C12, H4C2, H4C6,
HDGF, HSD17B14, IFNA14, IFNA16, IFNA4, IFNW1, IFT20, IGH, IGHG1, IGSF9B, IL12B, IL17A, IL18BP, IL2, IL25, IL3, IMP3, INPP5K, INTS9, IRF2, ITGB1, ITGB1BP1, ITGB4, KALRN, KANK1,
KCNA4, KCNJ5, KCNMB2, KIAA0087, KIAA0509, KIF2A, KISS1, KLF12, KNL1, KRT35, KRTAP4-7, LAMA2, LAMB3, LAMC2, LBX1, LCOR, LIMS3, LINC02249, LOC100272216, LOC729164, LONP1, LRRC47, LYPLA2, MAFG, MAP2K2,
MARCHF5, MAST4, MED6, MGAT1, MGAT5, MIA2, MSRB2, MTRF1L, MUC6, MXD4, MYLK, MYO3A, MYO5A, MYOZ1, MYOZ3, NAA60, NANS, NAV3, NCKAP1L, NDUFS6, NECAB2, NIN, NOC3L, NR2C1, NR5A1,
NUDCD3, OAS2, OGA, OPN1SW, OPRM1, OR2J2, OR3A1, OR6A2, PAH, PAPOLG, PAPPA2, PAX3, PAX8, PCDHA10, PCDHA2, PCDHGA1, PCNX2, PGLS, PHF20L1, PHLDA3, PIAS2, PIGL, PIK3R4, POLE2, PPP1R12B,
PPP1R16B, PPP2R3C, PRDM1, PREX2, PRND, PSEN2, PSMD2, PYGO1, R3HCC1, RAB7A, RALBP1, RANBP17, RASGRP2, RAVER2, RBM26, RBP4, RCBTB1, RFPL2, RGSL1, RHEB, RHOBTB1, RNF130, ROBO4, RORB, RPS2P45,
S100A13, SAA3P, SARDH, SATB1, SAYSD1, SCGB1D1, SCN11A, SEMA3C, SIGLEC7, SIL1, SIN3B, SLC25A30, SLC2A4, SLC6A5, SLIT1, SMG5, SMPX, SOCS3, SP3P, SPATA6L, SPIN2A, SREK1IP1, SRGN, SSTR2, ST20,
ST3GAL2, ST8SIA5, SV2C, SYCE1L, SYNPO2L, TAF6, TAPT1, TBC1D15, TBC1D9B, TCF20, TECPR2, TES, TEX13A, TGS1, TIMM17A, TIPARP, TLX1, TM4SF4, TMED7, TNFSF15, TOGARAM1, TRADD, TRD, TREH, TRMT44,
TRPM8, TTBK2, TUBA1B, TXNIP, UPK3A, URGCP, USB1, USP18, VAC14, VDAC3, VPS13C, VPS35, VPS4B, WDR44, WIPI2, XCR1, YIPF1, ZGPAT, ZNF148, ZNF280A, ZNF287, ZNF428, ZNF556, ZNF75D, ZNF835

Down-regulated or lower (300):
PEX1, CANX, SMYD3, KIR3DX1, GBA3, EFR3B, FBXO42, FZD8, ASNSD1, SYT5, KDM3A, PNLIPRP1, TNN, BCL2, COA7, ELF1, VANGL1, PSMB2, ITIH4, MLL4, UCK2, DAPK2, RABIF, AURKC, ACADL,
ZNF586, CDK10, NSUN6, EXOSC2, CASP6, NOL12, PDK2, PCM1, ACVR2A, MYO19, TMEM53, PRDM11, COX4I1, CCHCR1, KAT8, PIGZ, PLIN2, ABT1, ISL1, H3C6, OPRL1, KMT2D, ZNF512B, ASCL3, PSMD11,
OR2H1, CELA3A, KLK15, EIF2B1, KBTBD11, ZFPL1, CTSL, DOP1A, CRYBB2, NR6A1, CYP4A11, ATOH1, PLEKHH3, MAS1, CNTN1, DIABLO, PNMA2, ZNF236, GRIN2C, RUNX2, ZNF510, RNF17, CPT1A, SNAPC4, SLC6A4,
NEUROD2, PTPN14, SNTB2, HMGN5, GRAP2, ZSCAN32, TMEM231, MTMR12, CMAHP, XPO1, NPFF, HPCAL1, HMGN2, PNN, FICD, APP, CSTF2, SRSF4, IDUA, LLPH, RGP1, FBXL8, EXOG, NPC1, NME8,
DDX51, PHGDH, FMO6P, PPP1R2, NUP88, NLE1, NPTXR, CTNNA3, PEX10, ACADS, PDE4DIP, MMP27, RNF146, HS1BP3, TEP1, GABPA, CTRB2, TRIM3, MAGI1, TRBV10-2, TK1, NCF1C, BSCL2, STMN3, CPAP,
RCHY1, NAB1, TSFM, PKMYT1, ZNF44, PIK3C2B, GFOD2, TRIM14, LOC283683, MTG1, EPO, KITLG, HIVEP2, ZBTB1, MTREX, SLC25A14, CYP4A22, MAP3K6, OR1A1, ZNF764, RBL2, IKZF4, LOC100507619, ZSCAN12, LY6G5C,
LOC100131510, KLHDC4, STX17, ZNF614, AMBN, HNRNPD, BLTP1, CDKN2A-AS1, SMA4, TERF1, TMEM140, EEF2KMT, FADS1, LPCAT4, GLT8D2, SNW1, YBX2, DDX6, OSBPL7, TTF2, ASTE1, TCP10L3, KRT3, FOXJ2, DONSON,
PRAMEF12, VEZF1, CDH7, KIAA1661, FAM193B, RGR, METTL22, TRIM46, UGGT1, PCNA, TTC27, DGCR11, RSRC2, NHEJ1, OXT, CDON, MAPK9, MGST3, KLKB1, GOLGA1, CIITA, GRHPR, SSX5, BSDC1, ZNF544,
AP1S1, CDC37L1, PXN, ZNF395, OR7A5, PDLIM1, MYH4, NDUFB6, SF3B1, SGK2, RBM15, ADCYAP1R1, PLEKHM2, PDCD4, TNK2, NSD1, TRDMT1, PARPBP, CLK3, PIWIL2, SUN1, NPY6RP, ST3GAL6, RAB26, PARD6B,
SKAP1, TBX21, UPK2, RPS14, SYNC, EXOC2, SFI1, PPCDC, USP34, FOXD2, PRKAR2A, NAA11, ZNF142, ARHGEF40, UTP20, PTPN11, UBE2NL, RECQL5, LRRC14, POLR2C, ATAD5, ZNF221, CPA2, NES, HMGB1,
ZBTB5, DHX34, ARHGDIG, SLC16A8, RBBP9, UCN, HP1BP3, PISD, GNAO1, GIT2, HDHD5, ASB13, POLG2, CROCCP2, ADAMTS2, ENSA, PRDM2, CHRNE, POM121, NFX1, CFAP46, TSPAN4, PTPRD, ENO2, RPL7A,
SART3, CDK1, PGPEP1, KIR2DS5, BCL2L14, SCLY, MTMR2, PRR16, TEX261, PRDM16, IRF3, PPIL2, ENOPH1, PCYT1A, TAF6L, FBXL18, MRPS2, POLR3F, IHH, ANG, NOX1, POLR3B, PMPCA, KIR2DL3, CTRC
